Set: LJP008 HT29 24H-tanespimycin-10
Species: Homo sapiens
Database: Enrichr library LINCS L1000 Chem Pert
Set type: genes differentially expressed after treatment with a drug or compound
Resource: https://clue.io/

Up-regulated or higher (68):
- ABHD4 (abhydrolase domain containing 4, N-acyl phospholipase B)
- ARID4B (AT-rich interaction domain 4B)
- ATP6V0E1 (ATPase H+ transporting V0 subunit e1)
- BAG3 (BAG cochaperone 3)
- BEX1 (brain expressed X-linked 1)
- BIK (BCL2 interacting killer)
- BNIP3L (BCL2 interacting protein 3 like)
- CD14 (CD14 molecule)
- CD24 (CD24 molecule)
- CDK19 (cyclin dependent kinase 19)
- CENPE (centromere protein E)
- CP (ceruloplasmin)
- CRYAB (crystallin alpha B)
- DLK1 (delta like non-canonical Notch ligand 1)
- EFHD1 (EF-hand domain family member D1)
- ERBB2 (erb-b2 receptor tyrosine kinase 2)
- ERBB3 (erb-b2 receptor tyrosine kinase 3)
- FOXO4 (forkhead box O4)
- FXYD2 (FXYD domain containing ion transport regulator 2)
- GABARAPL1 (GABA type A receptor associated protein like 1)
- GLRX (glutaredoxin)
- GPNMB (glycoprotein nmb)
- GPX3 (glutathione peroxidase 3)
- GULP1 (GULP PTB domain containing engulfment adaptor 1)
- H2AC6 (H2A clustered histone 6)
- HBP1 (HMG-box transcription factor 1)
- HSPA1A (heat shock protein family A (Hsp70) member 1A)
- HSPB1 (heat shock protein family B (small) member 1)
- KLHL24 (kelch like family member 24)
- MAGED2 (MAGE family member D2)
- MT1F (metallothionein 1F)
- MT1X (metallothionein 1X)
- MVP (major vault protein)
- MYO6 (myosin VI)
- NAV2 (neuron navigator 2)
- NEU1 (neuraminidase 1)
- NIPBL (NIPBL cohesin loading factor)
- NPC2 (NPC intracellular cholesterol transporter 2)
- NRIP3 (nuclear receptor interacting protein 3)
- NUCB2 (nucleobindin 2)
- OSBPL9 (oxysterol binding protein like 9)
- PRAME (PRAME nuclear receptor transcriptional regulator)
- PRODH (proline dehydrogenase 1)
- PXDN (peroxidasin)
- QPRT (quinolinate phosphoribosyltransferase)
- RABAC1 (Rab acceptor 1)
- RB1CC1 (RB1 inducible coiled-coil 1)
- RNASE1 (ribonuclease A family member 1, pancreatic)
- SCPEP1 (serine carboxypeptidase 1)
- SFTPA2 (surfactant protein A2)
- SFTPB (surfactant protein B)
- SFTPC (surfactant protein C)
- SFTPD (surfactant protein D)
- SLC25A14 (solute carrier family 25 member 14)
- SLC2A3 (solute carrier family 2 member 3)
- SLC34A2 (solute carrier family 34 member 2)
- SLC3A1 (solute carrier family 3 member 1)
- SOX4 (SRY-box transcription factor 4)
- SQSTM1 (sequestosome 1)
- SSR4 (signal sequence receptor subunit 4)
- STAR (steroidogenic acute regulatory protein)
- TPP1 (tripeptidyl peptidase 1)
- TUBA1A (tubulin alpha 1a)
- TXNIP (thioredoxin interacting protein)
- UCHL1 (ubiquitin C-terminal hydrolase L1)
- VAMP8 (vesicle associated membrane protein 8)
- WFDC2 (WAP four-disulfide core domain 2)
- WIPI1 (WD repeat domain, phosphoinositide interacting 1)

Down-regulated or lower (59):
ADGRE5, AK4, ANXA1, BCAT1, CCDC85B, CD48, CEMIP, CPE, DDX21, DTL, DUSP6, EDNRA, EIF1AX, EMX2, ENOPH1, ESR1, FABP4, FABP5, FJX1, FLRT2, GATA2, GINS2, HBB, HEG1, IER3,
IL17RB, IL1RAP, IPO5, LOXL1, LTF, MCM2, MELK, MSH6, MYC, NFIB, NOLC1, NOP56, NXT1, PLAC8, PLGRKT, PLN, POSTN, PPARG, PPRC1, PXMP2, PYCR1, RPIA, RTN1, SCD, SCGB2A1,
SCGB2A2, SEH1L, SERPINB5, SFN, SHC1, SMYD2, SPRY4, TFRC, TLCD3A
